Cdx2 KO mouse GSE12999 sample 773
Mus musculus, Enrichr library Gene Perturbations from GEO

Study: GSE12999
Set type: genes differentially expressed after knockdown, knockout, mutation or overexpression of the named gene
Resource: http://www.ncbi.nlm.nih.gov/geo/

Up-regulated or higher (594):
Rpl27a, Cct7, Ddit4, Gm16409, Hnrnpk, Chchd1, Utp3, Cox8a, Sfr1, Ywhaq, Ifitm2, Rps6-ps4, Fxyd6, Tuba1a, LOC100048552, Fnta, Mdm2, Coxfa4, Rpl9, Rps13, Calm2, Rps15a, Taf9-ps, Psma6, Psmd14,
Vcp, Dek, Psmd12, Rps3, Col18a1, Ppp1ca, Cyc1, Rpl10a, Cse1l, Flna, Rpl8, Ahcy, Txn1, Actr3, Eif3d, Rplp0, Tpm4, Gm7334, Eif4a1, Cks1b, Rras2, Eef1b2, Rpl7, Hnrnpu, Ssr3,
Hax1, Eya4, Tspan3, Errfi1, Gm13363, Mfge8, Tma7, Psmb6, Fau, Rps27rt, Hmgn2-ps1, Ppid, Eif3k, Hmgb1, Rps10, Rpl13, Pfn1, Bex4, Cct5, Gnai2, Sumo1, Psma3, Odc1, Gm4076, Rcn3,
Sgk1, Phlda1, ADSS, Gpx1, Rps17, Gm5526, H2ax, Nucleolin, Tmsb10, Hsp90aa1, Tmsb4x, Atp5mc3, Laptm4a, Capzb, Tjp1, Gm6788, Pgrmc1, Lbr, Spink10, Gja1, Nap1l1, Rps3a1, Srp14, RAB1, Capza2,
Rpl10, Prdx2, Fn1, Ddx5, GM19420, Csde1, Cct2, Sarnp, Ldha, Scpep1, Lamp1, Cks2, Rbbp7, Rps4x, Rpl27, Tpi1, Dpy30, Rps23, Gng5, Gm12191, Rpl32, Plp2, Rplp1, Tsc22d1, Myadm,
Mtm1, Cdc42, Elob, Akap12, BC094435, Nudcd2, Ndufa2, Atp5f1d, Pacsin2, Rbm3, Rps2, Srsf5, F2r, Cox7a2l, Zfp42, Ctbp2, Atp5mf, Eif3g, Cited2, Rpl6, Cripto, Pabpc1, Ube2c, Tubb6, Cltc,
LOC100504949, Gps1, Rnps1, Psme2, Rpl39-ps1, Arhgdia, Pebp1, Ubxn1, Ddb1, Pdcd5, Gabarap, Atp6v0c, Calm1, Ajuba, Glrx3, Ctnnb1, Ywhab, Tuba1c, Cox5b, Vps35, Ppp2ca, Gm8225, Ppp1cc, Kpna2, Rpl39,
Slc2a1, Eef1g, Flot2, Ndufa13, Rpl23a, Naca, Uqcrc2, Rheb, Gm12481, Acot9, Rplp2, Anp32b, Hnrnpc, Myl12a, Hspa8, Psma4, Sem1, Ifitm1, Gm5805, Rpl41, Magoh, Perp, Eif5a, Rpl38, Atp5pd,
LOC100503055, Tceal9, Eno1b, Stmn1, Aldoa, GM19558, Mcl1, Eif3f, Rpl18, Ppib, C1qbp, Rpl17-ps10, Sdhb, F3, Gm10923, Gm13430, Krt8, Ppp2r1a, Rps9, Gm12508, Snrpb, Uba2, Arpc3, Bex3, Rpl36,
Ndufb6, Atp6v0e, Skp1, Ywhae, Cyb5a, Amotl2, Ube2e1, Cox5a, Mrfap1, Gm10335, Cox4i1, Cdk4, Gdi2, Erh, Banf1, Vdac3, Cdk1, Ccng1, Rps27a, Nme1, Gsn, Actn4, Rps8, Cnbp, Psmb5,
Actg1, Dnajc8, Uqcrb, Platr10, Cct6a, Ndufb4c, Slc25a3, Slc25a4, Snx17, Anxa3, LOC100503721, Tdg, Ppp1cb, Sox2, Cycs, Spp1, Acot10, Rpl17-ps9, Rps20, Dsp, Polr1d, Gm3150, Cald1, Actb, Tubb2b,
Arf1, Rpl12, Rps11, Hmgn1, Anxa5, Gm19579, Fnbp1l, Trp53inp1, Nedd8, Hint1, Prkci, Dstn, Psmb4, Fam25a, Gm10269, Txndc17, Vbp1, Pfdn1, LOC630855, Ifit3, Ssr2, Rpl34, Rbms1, Capns1, Cct4,
Rpl26, Vim, Ier3, Ndufs6, Prmt1, Rpl31-ps12, Eif3i, Ftl1, S100a11, Slc25a5, Dhx15, Ywhah, Asah1, Cacybp, Ifitm3, Timm23, Prpf8, Rpl19, Plin2, Ccn2, Grb10, Rps5, Prtg, Cstb, Calr,
Paip2, Cfl1, Itga6, Septin4, Ctsl, Rps24, Gapdh, Timm17a, Eif2s3x, Hspe1, Polr2m, Rps27, Rps28, H2az1, Tcp1, Arl6ip1, Matr3, Morf4l1, Ranbp1, Rpl22l1, Eef1a1, Rps7, Ndufa7, Atp5f1a, Thbs1,
Gars1, Ctsd, Npm1, Cox6a1, H2ac23, Polr2g, Ptma, U2af1, Atp5f1b, Cdh1, Rps12, Tuba1b, Tbca, Pno1, Vdac1, Capza1, Rpl21, Sptan1, Srp54a, Uba52, Sumo2, Eif3a, Morf4l1-ps1, Gm10268, Ptges3,
Rpl37rt, Fkbp1a, Myl6, Rpl7a, Tagln, Snrpd2, Impdh2, Trh, Slc2a3, Paics, Serpine2, Sparc, Pgk1, Tmem165, S100a10, Tubb5, Basp1, Fkbp3, Msh6, Hdac1, Rpl22, Pabpn1, Nutf2, Ubb-ps, Bsg,
Eif4g2, Cd24a, Jpt2, Rps29, B2m, Itm2a, Rpl35a, H3f3b, Cul4b, Col1a1, Gm5643, Spint2, Rps15, Ndufa1, Atp5pb, Rhoc, Hnrnpa2b1, Snrpg, Rps6-ps2, Rpl3, Gm11847, Ero1a, Phgdh, Oaz1, GM20253,
Rps16-ps2, Rpl36a, Rpl36al, Pkm, Ywhaz, Rps21, Nckap1, Rpl11, Cdc34, Gpx4, H3f5, Ndufb11, Serpinh1, Lgals1, Romo1, Capn2, Igfbp2, Tomm20, Snu13, Dppa5a, Tceal8, Tomm6, Rpl35, S100a6, Psma2, Hcfc1r1,
Rnf128, Acta1, Morf4l2, Ap2m1, Phldb2, Set, Pcbp1, Cnn3, Akr1a1, Gm10221, Rpl37a, Hnrnpf, Cnih1, Nanog, Rpl31-ps17, Eif1, Mir682, Tbrg1, Septin7, Hnrnph1, Rpl18a, Asns, Tmed9, Rps25, Cfdp1,
Ubc, Bex1, Aprt, Fat1, Dync1i2, Prdx1, Sinhcaf, Rpl4, Swi5, Mdk, Cnn2, Rpl14-ps1, Gm6756, Sap18b, Arpc2, Rbbp4, Oaz1-ps, Mdh2, Krt18, Rpl24, Atp5mk, Marcksl1, Ybx3, P4hb, Rps18,
Btf3, Hspd1, Ca2, Rpl28, Pmp22, Rps18-ps6, Gm8203, Arf4, Wnk1, Scd2, Pgam1, Vgf, Polr2l, Gm16374, Ddx3x, Pcna, Rps26, 3000002C10Rik, Rack1, Gm6402, Cldn6, Ppia, Pcbp2, Dynll1, Nedd4,
Hsp90ab1, Snrpe, Trim28, Hnrnpab, Tpt1, Slirp, Psmb7, Rpl23, Ddx17, Atp5me, Rpl5, GM3601, Cox6c, Rbp1, Dynlt1a, Gm2710, Nme2, Atp5pf, Msn, Rpl13a, LOC100044627, Eif4h, Hnrnpul1, Psmd6, Rbmxl1,
Atp6v1f, Csrp2, Zfp600, Ndufv2, Rpsa, Hspa5, Anxa1, Cox6b1, H19, Psma5, Cox7a2, Rps27l, Gm10709, Nae1, Selenoh, Eif4a2, Igfbp4, Rps14, Sec61g, Nhp2, Rpl15, Ran, Hspb1, Spcs1, Golga7,
Vcl, Phlda3, Mrpl24, Actn1, Eif3e, Nono, Eef2, Cd81, Hsp90b1, Vdac2, Chchd2, Rtraf, Eif2s2, Atxn10, Rpl14, Hnrnpa0, Arl4c, Tpm1

Down-regulated or lower (6):
- Gkn1 (gastrokine 1)
- Gkn2 (gastrokine 2)
- Hkdc1 (hexokinase domain containing 1)
- Rhox6 (reproductive homeobox 6)
- Rhox9 (reproductive homeobox 9)
- Ttr (transthyretin)
